Myc RKO knockdown GSE68219
Homo sapiens, Enrichr library RNA-Seq Disease Gene and Drug Signatures from GEO

Study: GSE68219
Set type: genes differentially expressed between conditions of a GEO RNA-seq study
Resource: http://www.ncbi.nlm.nih.gov/geo/

Up-regulated or higher (498):
ABL1 ABL2 ACADVL ACTB ACTN1 ACTR1A ADAM9 AGPAT2 AGRN AHNAK AHNAK2 ALCAM AMOTL2 ANGPTL4 ANKRD13A ANKRD52 ANO6 ANTXR2 ANXA1 ANXA11 ANXA2 ANXA6 AOX1 AP1S1 APEH
APLP2 APP ARAP1 ARHGDIA ARLN ARPC1A ARPC1B ARPC3 ARPC5 ARRDC3 ASAH1 ASAP1 ATG16L2 ATG2A ATP13A2 ATP2B4 ATP6AP1 ATP6AP2 ATP6V0D1 ATP6V0E1 ATP6V1B2 ATP6V1F ATP6V1G1 AXL B2M
BAK1 BCL10 BCL2L1 BEX3 BIRC2 BRI3 BST2 BZW1 C11orf68 CALB2 CALD1 CALM1 CALM3 CALR CAP1 CAPG CAPN1 CAPN2 CAPNS1 CAPRIN2 CAST CAV1 CAVIN1 CBLB CCN1
CCND1 CD151 CD274 CD276 CD44 CD59 CD63 CD9 CD99 CDCP1 CDKN1A CDS2 CEP250 CERCAM CFL1 CFL2 CHD3 CHMP3 CHPF2 CLEC11A CLIC1 CLIC4 CLSTN3 CNN3 CNP
CNTNAP1 CORO1B CORO1C CPNE1 CRAT CSNK1A1 CSRP1 CST3 CTNNA1 CTNNB1 CTNND1 CTSA CTSB CTSD CTSL CTSZ CUTA CYBA CYLD DAPK3 DBN1 DCTN2 DDAH2 DECR1 DNAJC5
DPP7 DPYSL2 DRAP1 DUSP5 DUSP6 DVL1 DYNC1H1 ECM1 EEIG1 EFNB2 EGFL7 EHBP1L1 EHD1 EIF4EBP2 ELK3 ELOVL1 EMP1 EMP3 ENC1 ENO2 ENSA ENTPD7 EPG5 EPHA2 ERBB2
ERGIC3 EXOC7 EZR FGFR1 FHL2 FKBP8 FLII FLNA FLNB FLOT1 FLOT2 FOSL1 FOXD1 FRMD6 FSCN1 FTH1 FTL FURIN FXYD5 G0S2 GABARAP GABARAPL2 GALNT12 GBA1 GBP3
GEM GIPC1 GIT2 GLIPR1 GLRX GNAI2 GNAS GNB2 GNPDA1 GNS GPAA1 GPX1 GPX4 GRINA GRN GSK3B GSN GSS GSTO1 GTF2IP4 HAS2 HCFC1R1 HELZ2 HEXA HGF
HLA-A HLA-B HLA-C HLA-E HMGA1 HMGA2 HMOX1 HPCAL1 IDH1 IGF2R ILK IRF2BP2 ITGA3 ITGA5 ITGA7 ITGAX ITGB5 ITM2B ITM2C ITPR3 JUN KCNN4 KDELR1 KHNYN KIAA0319L
KIFC2 KLC1 KLF2 LAMB2 LAMB3 LAMC1 LAPTM4A LASP1 LGALS1 LLGL1 LMNA LPP LRP1 LRP10 LTBP2 LYPLA2 MACF1 MAGED1 MAGED2 MAN1B1 MAN2B2 MAP1LC3C MAPK13 MAPK6 MAPKAPK3
MBOAT7 MDK MEAK7 MET MGAT4B MGLL MGST3 MICAL1 MICAL2 MICALL1 MMP14 MMP24OS MOV10 MROH1 MSANTD3 MT-CO1 MT-CO2 MT-CO3 MT-CYB MT1L MT1X MT2A MTCO1P40 MTND1P23 MTND4P12
MVP MXRA7 MYADM MYEOV MYH9 MYL12A MYL12B MYL6 MYL6B MYL9 MYO1C MYO9B MYOF NABP1 NAV2 NBR1 NDRG1 NEMP2 NES NEU1 NFKBIZ NIBAN2 NLGN2 NPC2 NPDC1
NRBP1 NRP1 NUCB1 OCIAD2 OPTN OS9 OST4 PAM PBX3 PDLIM7 PDP1 PEA15 PFDN5 PFN1 PGAP6 PHC2 PHLDA1 PI4K2A PIEZO1 PIGT PJA2 PKM PLAU PLAUR PLCB3
PLCG1 PLCXD1 PLEC PLEKHM1 PLIN3 PLP2 PODXL POLR2L PPDPF PPP1R12C PPP1R15A PPP1R18 PPP1R3B PPP2R1A PRDM8 PRDX2 PRDX5 PRKAG2 PRKAR1A PSAP PSMD2 PTK2 PTK7 PTTG1IP PXN
QSOX1 RAB13 RAB1B RAB3B RAB5B RABAC1 RASA1 RBFOX2 RBMS2 RBPJ RETREG2 RGMB RGS4 RHBDF1 RHOB RHOC RHOF RNASEK RNPEPL1 RPL13 RPL28 RPL37A RPL41P2 RPLP0 RPLP1
RPS15 RPS27 RPS28 RRAGC RTN4 S100A10 S100A11 S100A13 S100A16 S100A2 S100A6 SAMD9 SAT1 SDC1 SDC3 SDC4 SDCBP SELENON SELENOT SEMA3C SEMA7A SERF2 SERINC1 SERINC3 SERP1
SERPINB1 SERPINE1 SFXN3 SH2B3 SH3BGRL3 SH3BP5L SH3GLB2 SHC1 SHISA5 SHKBP1 SIPA1L1 SLC31A2 SLC35B2 SLC35E2B SLC38A2 SLC4A8 SLC75A1 SLC9A7 SMAGP SMTN SMURF2 SOAT1 SPATA20 SPOCD1 SPRY4
SPTAN1 SQSTM1 SSH1 SSR3 ST6GALNAC4 STAT2 STK17A STRIP2 STX3 SUSD1 TAGLN TAGLN2 TAPBP TAX1BP3 TBC1D13 TEAD1 TES TFE3 TFPI TGOLN2 TIMP1 TLE5 TLN1 TM4SF1 TM4SF19
TMBIM1 TMBIM6 TMEM245 TMEM41B TMEM54 TMEM59 TMSB10 TMSB4X TNFAIP1 TNFRSF10D TOR4A TP53INP1 TPM1 TPM4 TPP1 TPT1 TRAM1 TRAPPC1 TRIP6 TRPC4AP TSC1 TSPAN3 TTYH3 TUBA1A UAP1
UAP1L1 UBB UBC UBE2Z VAC14 VAT1 VCL VMP1 VPS28 WBP2 WDR1 WSB1 WSB2 YIPF3 YPEL5 YWHAH YWHAZ ZEB1 ZER1 ZFP36L1 ZNF672 ZSWIM8 ZYX

Down-regulated or lower (497):
PARP1, PPIB, RPS25, GTF3C4, HNRNPD, AC010970, GEMIN5, TUBA1C, PRELID3B, MRPS2, HNRNPUL1, SMC4, MCM4, YBX1, PRRC2C, PRRC2A, MATR3, IARS1, CACYBP, SNRPD1, RPL7, EIF3C, XPO5, NUP153, DHX15,
PRKDC, GART, EIF4B, NUP205, RPL7L1, TXN, EIF3A, ANP32E, TRA2B, BAZ2A, RPS7, SMARCA4, BTF3, KIF11, CNOT1, KHSRP, DCAF13, FABP5, RPL8, STARD7, HNRNPA3, EXOC5, MYC, CNBP, UBE2K,
NME1, PPM1G, SLC3A2, ATF4, RAD23B, RPS2, PPIA, MTHFD1, NSUN2, SNRPB, RACK1, PMPCA, IPO5, NOP56, CDC37, AZIN1, RPL41, PRPF40A, YWHAE, SET, RPL9, ANLN, GPI, SSRP1, CTSC,
HNRNPR, PHB1, TNPO1, EEF2, PGAM5, NOL6, HEATR1, TSR1, ATAD2, IMP4, NOP14, CHORDC1, TOP2A, LCP1, THRAP3, CSNK2A2, TEX10, AURKA, SSB, BUB1, PAPOLA, RPL10, CUL1, TOMM40, SF3B3,
EWSR1, ARHGAP11A, RPS27A, RPL18A, DNAJA1, MYBBP1A, HSPA4L, MAT2A, NPM1, SLC16A1, INTS13, RPL30, DDX39B, MKI67, PFKM, HSPA9, PNN, SLC7A1, ST13, GDI2, MT-ND2, STIP1, NAP1L1, RPL14, PDIA6,
AHCTF1, HSP90AB1, PGAM1, KPNB1, NOC2L, FUBP1, METAP2, EIF4G2, CKAP5, PPRC1, CCT3, LPCAT1, CCT2, RPL22L1, SRSF1, PGK1, CCT8, U2SURP, ZNF37A, C1QBP, IPO7, GRSF1, CDC20, PRELID1, TRAP1,
TPI1, TKT, RPSA, NUP58, SF1, PABPC1, SRSF2, PSMD12, RPL27A, HSPD1, PRDX6, NME2, TOP1, SYNCRIP, RPL17, SON, SF3B1, CLUH, CAND1, HNRNPL, POLR2A, CCT5, CCT6A, NUDT21, RCC1,
ATP1A1, PDCD11, MDM2, RPL6, BCLAF1, TFRC, RPS24, EIF5B, TMED2, SRRM2, DNAJB1, GSPT1, HNRNPDL, SLC1A5, HNRNPM, SAPCD2, RPS4X, PES1, PSME3, RPL32, CSE1L, LRPPRC, TUFM, RPL10A, RPS17,
RPS20, IMPDH2, HSPE1, RPS16, NCAPD2, LARS1, ZNF121, MCM7, KDM1A, RPL26, PTDSS1, NAMPT, SHMT2, TUBA1B, QSER1, STC1, SURF4, VDAC1, ATP2A2, ALDH18A1, MT-ND5, EIF3B, IPO4, CSDE1, CCT7,
CAPRIN1, ABLIM1, RBMX, KRR1, RPL4, DDX3X, BMS1, NAT10, STRAP, TASOR2, MTDH, AHSA1, RAN, ATP5F1B, RAD21, EIF4H, EFTUD2, LDHA, PABPC4, ETF1, CCNB1, TMEM33, HSP90B1, EIF2S2, CYCS,
BAZ1B, PLK1, PCBP2, BCCIP, RPL35, RPL19, ACLY, TXNDC5, SPEN, RRP1B, EEF1A1, SERBP1, ANP32A, PTPN11, ARCN1, LARP1, DIAPH1, SAFB, SLC39A14, RIF1, LRRC59, TUBB4B, RPL22, RANBP1, ACTG1,
TMPO, HMGB1, POLR2B, DNTTIP2, ANXA5, TARDBP, HCFC1, RPS3, TCP1, PANK3, DDX21, SRSF3, IL32, MTPN, FBL, PSMD11, GTPBP4, NBN, ENO1, OPA1, SPTBN1, GOLM1, HDGF, UBQLN1, ECPAS,
HUWE1, SCD, RRM2, RPS23, EIF4G1, SEH1L, SACS, DKC1, TRRAP, SFPQ, SINHCAF, RANBP2, LDHB, PHB2, RABGGTB, RPL5, EPRS1, CKS2, SLC38A5, ABCF2, MCL1, UHRF1, HNRNPF, NAA50, TPX2,
PA2G4, HNRNPA2B1, API5, SEC16A, HSPA4, YARS1, LMNB2, SLC4A2, IMPDH1, RPS18, RPL35A, CS, ODC1, SRPK1, RPS12, FASN, U2AF2, RPLP2, MT-ND4, MDN1, NOP58, SCARB1, RPL27, PPA1, WDR3,
TNPO2, EEF1D, DHX9, URB1, TUBB, SMC1A, NAA15, YWHAG, GOT2, PFAS, XRCC6, TCOF1, HSPA1B, ILF2, DNMT1, HNRNPU, PTBP1, POP1, EIF4A1, EIF1AX, EEF1B2, TXLNG, PRMT5, ATAD3B, SLC38A1,
RPS13, TRIM28, RPS3A, NASP, ZNF146, REXO4, TXNRD1, RPS6, EIF5A, NOP2, RPS5, DHCR24, WDR43, HNRNPH3, EEF1G, HNRNPH1, HNRNPK, GCN1, XPO1, HSPA8, SLC25A5, DDB1, NUP155, PNPT1, RPS10,
NOLC1, MTAP, TARS1, UTP20, FUS, RPL3, YWHAB, RBM28, FAM120A, SUPT16H, WDR36, PAICS, RPL12, SMARCC1, NCBP1, DDX46, OXCT1, MTHFD2, SNRNP200, CSNK2A1, EIF2S1, RPL21, EIF2S3, HSPH1, EIF5,
GNPNAT1, DHX33, NUS1, CCT4, MRTO4, KPNA2, RSL1D1, CANX, BZW2, GNL3, HNRNPA1, NACA, AMD1, CBX3, STK4, POLR1B, KIF5B, ZC3H18, BUB1B, RPS8, TTLL12, ILF3, YBX3, KARS1, GAPDH,
ANP32B, SLC25A32, EIF3E, DDX18, FAM91A1, CDV3, ATP5F1A, SETD7, EIF3M, PRDX1, SMG1, EIF3H, RPL7A, RPL11, SLC7A5, CDK12, MRPL3, HNRNPAB, XRCC5, ATP13A3, PPP1CC, PTGES3, FKBP4, MT-ND4L, CHD1,
TOMM34, H2AZ1, POLR1A, EXOSC2, CENPF, NUP188, AK2, MAD2L1, SLC5A6, NUCLEOLIN, CHD4, SSR1, CDC123, USP7, G3BP1, UBAP2L, AGO2, SF3A3, PRPF8, PTMA, HNRNPC, PRMT1
